Gene set: CPC020 MCF7 24H-wortmannin-10.0
Species: Homo sapiens
Database: Enrichr library LINCS L1000 Chem Pert
Set type: genes differentially expressed after treatment with a drug or compound
Resource: https://clue.io/

Up-regulated or higher (18):
ACO2 ADCYAP1 ASCC3 CCL17 CCL18 CEP68 CLEC16A CLU CREM DPT EHD2 ENSA FLT1 GGCX MIA2 NAV2 PLK1 TANC2

Down-regulated or lower (24):
- ADCK2 (aarF domain containing kinase 2)
- ALDH3B1 (aldehyde dehydrogenase 3 family member B1)
- CASKIN2 (CASK interacting protein 2)
- CCNB1 (cyclin B1)
- DMP1 (dentin matrix acidic phosphoprotein 1)
- ERBB3 (erb-b2 receptor tyrosine kinase 3)
- ESRRA (estrogen related receptor alpha)
- FAM215A (family with sequence similarity 215 member A)
- FRMPD4 (FERM and PDZ domain containing 4)
- GPRASP3 (G protein-coupled receptor associated sorting protein family member 3)
- IFNA2 (interferon alpha 2)
- INPP1 (inositol polyphosphate-1-phosphatase)
- NGRN (neugrin, neurite outgrowth associated)
- PDE4DIP (phosphodiesterase 4D interacting protein)
- SNCA (synuclein alpha)
- ST3GAL5 (ST3 beta-galactoside alpha-2,3-sialyltransferase 5)
- TFDP1 (transcription factor Dp-1)
- ZNF79 (zinc finger protein 79)
- ZNHIT3 (zinc finger HIT-type containing 3)
- ZNHIT6 (zinc finger HIT-type containing 6)
- ZSCAN12 (zinc finger and SCAN domain containing 12)
- ZSCAN16 (zinc finger and SCAN domain containing 16)
- ZYX (zyxin)
- ZZEF1 (zinc finger ZZ-type and EF-hand domain containing 1)
